CPC020 A549 6H-BRD-A83124583-10.0
Homo sapiens, Enrichr library LINCS L1000 Chem Pert

Set type: genes differentially expressed after treatment with a drug or compound
Resource: https://clue.io/

Up-regulated or higher (76):
ADH5, AQP1, ARHGAP33, ARHGAP35, ASRGL1, ATG9A, BEX4, BHMT, BOP1, C2CD5, CASP6, CBFA2T2, CCKBR, CCL25, CD4, CDH3, CLCNKB, CREB3L1, CYLD, DDR1, DERA, DICER1, DNAJC22, DYNLT1, DYRK1A,
EBNA1BP2, EEF1D, ELMO2, EN1, EPOR, FBXO9, FOXJ2, GFAP, HCG4B, HDGFL3, HGD, HNF4G, HNRNPH2, HSP90B1, HSPA1A, ICOS, IGHM, ITGB3BP, JUN, KCNK1, KLHL21, LHFPL6, MELK, MMP1, MPC2,
NPM1, NTRK2, PHGDH, PLSCR1, POLR1HASP, PTK2B, REX1BD, RFC2, SIRT3, SLC27A3, TFDP1, TRIM13, ZNF586, ZNF783, ZNF79, ZNF839, ZNHIT2, ZNHIT6, ZNRF4, ZP2, ZPBP, ZRSR2, ZSCAN12, ZSCAN16, ZYX,
ZZEF1

Down-regulated or lower (72):
- ADCK2 (aarF domain containing kinase 2)
- ADRA1A (adrenoceptor alpha 1A)
- AIMP2 (aminoacyl tRNA synthetase complex interacting multifunctional protein 2)
- ALDH3B1 (aldehyde dehydrogenase 3 family member B1)
- ALDOA (aldolase, fructose-bisphosphate A)
- AMDHD2 (amidohydrolase domain containing 2)
- ANGPT2 (angiopoietin 2)
- ATF4 (activating transcription factor 4)
- ATN1 (atrophin 1)
- ATP2A3 (ATPase sarcoplasmic/endoplasmic reticulum Ca2+ transporting 3)
- ATP8B2 (ATPase phospholipid transporting 8B2)
- ATRX (ATRX chromatin remodeler)
- ATXN7L1 (ataxin 7 like 1)
- BAZ2A (bromodomain adjacent to zinc finger domain 2A)
- BBS4 (Bardet-Biedl syndrome 4)
- BDNF (brain derived neurotrophic factor)
- BNIP3 (BCL2 interacting protein 3)
- BRD3OS (BRD3 opposite strand)
- CALY (calcyon neuron specific vesicular protein)
- CCND3 (cyclin D3)
- CD209 (CD209 molecule)
- CD58 (CD58 molecule)
- CD8B (CD8 subunit beta)
- CDK10 (cyclin dependent kinase 10)
- CDK13 (cyclin dependent kinase 13)
- CDKN1C (cyclin dependent kinase inhibitor 1C)
- CHD3 (chromodomain helicase DNA binding protein 3)
- CLEC1B (C-type lectin domain family 1 member B)
- CLINT1 (clathrin interactor 1)
- COX7B (cytochrome c oxidase subunit 7B)
- CRYZ (crystallin zeta)
- CTRB2 (chymotrypsinogen B2)
- CTTN (cortactin)
- DSP (desmoplakin)
- DTNA (dystrobrevin alpha)
- ECEL1 (endothelin converting enzyme like 1)
- ELK4 (ETS transcription factor ELK4)
- EPS8 (EGFR pathway substrate 8, signaling adaptor)
- FAM234B (family with sequence similarity 234 member B)
- FUBP1 (far upstream element binding protein 1)
- GABBR1 (gamma-aminobutyric acid type B receptor subunit 1)
- GNAS (GNAS complex locus)
- HAVCR1 (hepatitis A virus cellular receptor 1)
- IFNA2 (interferon alpha 2)
- IL13RA1 (interleukin 13 receptor subunit alpha 1)
- IL16 (interleukin 16)
- ITCH (itchy E3 ubiquitin protein ligase)
- IVD (isovaleryl-CoA dehydrogenase)
- KCND3 (potassium voltage-gated channel subfamily D member 3)
- KIF5B (kinesin family member 5B)
- LOX (lysyl oxidase)
- NPBWR2 (neuropeptides B and W receptor 2)
- NR2E3 (nuclear receptor subfamily 2 group E member 3)
- NRG1 (neuregulin 1)
- NRIP3 (nuclear receptor interacting protein 3)
- OLFML2B (olfactomedin like 2B)
- PGAP3 (post-GPI attachment to proteins phospholipase 3)
- PMP22 (peripheral myelin protein 22)
- PTPN21 (protein tyrosine phosphatase non-receptor type 21)
- PTPRK (protein tyrosine phosphatase receptor type K)
- PVALB (parvalbumin)
- PVR (PVR cell adhesion molecule)
- PYY (peptide YY)
- QPCT (glutaminyl-peptide cyclotransferase)
- TBC1D1 (TBC1 domain family member 1)
- TMPRSS3 (transmembrane serine protease 3)
- TSPAN4 (tetraspanin 4)
- TUBB6 (tubulin beta 6 class V)
- VPS26C (VPS26 endosomal protein sorting factor C)
- WEE1 (WEE1 G2 checkpoint kinase)
- XBP1 (X-box binding protein 1)
- ZNF816 (zinc finger protein 816)
